Organism: Mus musculus
Source: Enrichr library HDSigDB Mouse 2021
Set type: gene signatures collected for Huntington's disease research
Resource: https://www.hdinhd.org/

Genes (681):
A4galt, Abca7, Abhd2, Abhd4, Ablim1, Abracl, Abtb1, Acaa2, Acadvl, Acat1, Acot1, Acot4, Acsm1, Actn1, Acy1, Acy3, Adm, Adora2a, Adprm, Afg2b, Agfg2, Agrp, Ahsp, Ajuba, Akap14,
Akt3, Alg11, Alpk1, Ammecr1l, Ankrd13d, Ano3, Anxa7, Aopep, Ap3s1, Apbb3, Apobec2, Apoc4, Apool, Aprt, Aqp11, Araf, Arhgef28, Armcx6, Asb9, Ascl1, Asic4, Atat1, Atcay, Atp11a, Atp1a1,
Atp6v1b2, Atp6v1g1, Atp8b3, Auh, Aurkb, Bcdin3d, Bdh1, Bdh2, Bend6, Bet1l, Bhlhe40, Bicc1, Blnk, Bmp2, Bmp7, Bmyc, Bok, Btbd6, Btg2, C1ql1, C1qtnf1, C2cd4a, C2cd4b, Cacnb1, Cadm1,
Cadm2, Calhm4, Calml4, Capn3, Casp6, Cav3, Cbln1, Cc2d2a, Ccdc22, Ccdc28a, Cck, Ccl7, Ccnd1, Cd74, Cd9, Cdc45, Cdc6, Cdca3, Cdca7, Cdh2, Cdk2ap1rt, Cdk5rap3, Cdk6, Cdkal1, Cdkl1,
Cdo1, Cela1, Cenpl, Cep41, Cers4, Cfap300, Cfap53, Cfd, Chaf1a, Chaf1b, Chek2, Chgb, Chrna3, Chrnb4, Cilp, Cimap2, Ckm, Clic1, Clmn, Clpb, Clu, Cndp1, Cntrob, Coa3, Coasy,
Col25a1, Col4a1, Coq8a, Coq9, Coro1a, Cox4i2, Cpq, Creg1, Cryab, Crym, Csad, Csrp1, Csrp2, Csrp3, Ctrb1, Ctrc, Ctrl, Ctsd, Ctsl, Cxcl10, Cxcl14, Cxcl16, Cxxc1, Cyb561, Cyb5r3,
Dbh, Ddc, Ddx39a, Decr1, Degs1l, Dele1, Desi1, Dgkh, Dkk3, Dkk4, Dlk1, Dnm3, Doc2b, Dpep3, Drc4, Dusp1, Dync2li1, Dysf, Ece2, Ech1, Eci1, Eci3, Eda2r, Efemp2, Egln1,
Egln3, Elk1, Elof1, Elovl3, Emd, Eml5, Eola1, Epas1, Epb41l4a, Epb41l5, Epdr1, Epha8, Ephx1, Ephx2, Etv4, Etv5, Exo5, Fahd1, Fahd2a, Fam161a, Fam162a, Fam163a, Fam171a1, Fam219b, Fam222a,
Fam3a, Fastk, Fat2, Fbp2, Fbxo36, Fbxo8, Fbxo9, Ffar3, Fhl3, Fignl1, Fkbp2, Flrt3, Fos, Foxd1, G0s2, Gaa, Gabarapl1, Gadd45a, Gale, Galk1, Galnt11, Galnt14, Galnt6, Gamt, Gatad1,
Gch1, Gdf5, Ghitm, Gip, Gja4, Gjb5, Glod5, Gmpr, Golga7b, Gpr137b, Gpr139, Gpr146, Gpr22, Gpx8, Grin2c, Grk5, Grk6, Gse1, Gsta13, Gstm2, Gstm5, Gstm7, Gstt2, Gykl1, Habp4,
Hacd1, Hadh, Hand1, Hand2, Hemk1, Hes1, Hibch, Hid1, Hipk4, Hk2, Hmg20b, Hmgcll1, Hmgcs2, Hmox1, Hmx1, Hnrnpdl, Homer2, Hrh3, Hsd17b7, Hsdl2, Htatip2, Htra4, Iah1, Id1, Ifi44l,
Ifitm1, Ifitm2, Igbp1, Igfbp6, Igsf9, Ikbkb, Il15ra, Il1rap, Il20ra, Il6, Inpp1, Inpp5j, Iqcb1, Irak2, Irf2bpl, Irs2, Isg20, Isyna1, Itfg2, Itga1, Itm2b, Itpk1, Iws1, Jam3, Kcng2,
Kcnh6, Kcnip3, Kcnk3, Kcnma1, Kcnn3, Kif26a, Kif26b, Klf11, Klhdc8b, Klhl35, Knstrn, Krt18, Krt8, Krtcap3, L3hypdh, Lamb1, Lancl1, Large2, Lcn2, Ldhb, Letm2, Lgals1, Lipc, Lpcat2, Lpl,
Lpxn, Lrpap1, Lrrc52, Ly6d, Lyl1, Mab21l1, Mab21l4, Macrod1, Maged2, Mageh1, Magix, Man1a2, Mapre3, Marchf3, Mccc2, Mcm5, Mcub, Med18, Mei1, Mest, Metap1d, Mfsd12, Mfsd2a, Mgmt, Mgst1,
Mical2, Mipep, Mipol1, Mis18a, Mmel1, Mmp2, Mocos, Morn2, Mpp3, Mpv17, Mt3, Mtfp1, Mtus2, Mx2, Mycn, Myl9, Myo1a, Myof, Nans, Nasp, Neil3, Ngfr, Ngly1, Niban3, Nit1,
Nit2, Nnat, Nob1, Nol3, Npc2, Nppb, Nqo1, Nr4a1, Nrf1, Nrn1l, Nsg1, Nsg2, Nt5dc2, Ntsr2, Nudt6, Nuf2, Nup107, Nxph4, Obp2a, Obp2b, Olfm1, Olfml3, Orc6, Ormdl2, Osbpl10,
Oscar, Osgin1, Otub2, P2ry12, P4ha2, Panx2, Parva, Pask, Patj, Patz1, Pcdha5, Pcolce, Pcolce2, Pcp4, Pde3a, Pde4b, Pdgfc, Pdlim4, Pdp1, Pelo, Pex5l, Pfkl, Pfkp, Pgap4, Pgf,
Pgm2, Phc1, Phf1, Phlda2, Phox2a, Pi16, Pigt, Pigv, Pigw, Pink1, Pinlyp, Plbd2, Plcb4, Plcd3, Plcl1, Plekhb1, Plin5, Plk3, Pln, Plpp1, Plxdc1, Plxnd1, Pmel, Pmm1, Pnck,
Pnoc, Poglut3, Polb, Pold1, Pole, Polr3gl, Por, Ppcs, Ppfia2, Ppfibp2, Ppm1j, Ppp2r5c, Prdx5, Prkag2, Prkn, Proca1, Prph, Ptbp3, Ptdss2, Ptn, Ptpn18, Ptpra, Pxmp4, Qrsl1, R3hcc1,
Rab11fip2, Rab33a, Rab3c, Rab3d, Rab3il1, Rad52, Rai1, Rapsn, Rara, Rasl11a, Rassf6, Rassf7, Rbfox3, Rbp4, Rcan1, Rcc2, Rce1, Reep4, Rerg, Ret, Rexo2, Rfc3, Rfesd, Rft1, Rgl2,
Rgs13, Rgs4, Rheb, Rit1, Rnf185, Rnf217, Rnf34, Rom1, Rpusd3, Rpusd4, Rras2, Rrh, Rsbn1l, Rsph1, Rtn4ip1, S100a6, Sack1d, Sbds, Scg2, Scg5, Schip1, Sctr, Scube1, Scx, Sdc2,
Sdk2, Selenos, Sergef, Serpine1, Serpinf1, Serpini1, Sesn3, Sfxn4, Sfxn5, Sgce, Sgk1, Sgpp2, Sgsm3, Sh3gl3, Sh3tc1, Shisa2, Shisal1, Sirt3, Skap1, Slc11a1, Slc16a3, Slc18a1, Slc25a1, Slc25a23, Slc25a38,
Slc25a42, Slc26a4, Slc27a3, Slc30a1, Slc31a1, Slc33a2, Slc35d3, Slc43a1, Slc48a1, Slc4a8, Slc67a1, Slco4a1, Slit2, Slit3, Smim14, Smo, Smpd1, Smtn, Snai2, Snap25, Sncg, Snx15, Snx32, Sod2, Spa17,
Spaca6, Spag1, Sparc, Spdl1, Spem1, Spint2, Spns1, Spp2, Spr, Sqle, Sqor, Sqstm1, Srd5a1, Srebf1, Ssbp4, Stac, Stambpl1, Stard4, Stc2, Stk33, Ston2, Styxl1, Sult1a1, Sumf2, Syn2,
Syp, Tagln3, Tango2, Tapbpl, Tax1bp3, Tcea2, Tcea3, Tdrd5, Tesc, Tgif1, Tgm3, Th, Thnsl2, Thy1, Tjp3, Tlcd4, Tle3, Tlr4, Tlx2, Tm4sf1, Tm4sf4, Tmed3, Tmem121, Tmem132e, Tmem134,
Tmem147, Tmem158, Tmem175, Tmem179b, Tmem205, Tmem220, Tmem223, Tmem231, Tmem255b, Tmem37, Tmem62, Tmem63c, Tmem86a, Tmod4, Tnfaip8l2, Tnfsf15, Tnnc2, Tpbgl, Tpm3, Trim36, Trim47, Trim54, Triqk, Trpv2, Tsku,
Tspan1, Tst, Ttc12, Ttc9b, Txnip, Uap1l1, Uba7, Ubd, Ube2l6, Uck2, Umps, Unc50, Upp1, Usp39, Utp15, Vamp1, Vasn, Vegfa, Vnn1, Vps33a, Wdr55, Wfdc6a, Wif1, Wnt6, Zc2hc1a,
Zdhhc1, Zdhhc22, Zfand2a, Zfpm1, Zmynd8, Zswim4

Gene set: PC12 Htt-Q74 Vs PC12 Htt-Q23 Upon 72 H Of Induction PMID28499347
Study: PMID:28499347
